Organism: Homo sapiens
Source: Harmonizome dataset LINCS L1000 CMAP Signatures of Differentially Expressed Genes for Small Molecules
Set type: small molecule perturbation
Association: gene-small molecule associations by differential expression of gene following small molecule perturbation
Measurement: gene expression by L1000 assay

Increased expression (118):
1060P11.3, ACTR2, AGTR1, AKR1C1, AKR1C3, ANXA1, ARHGEF2, ARMCX3, ASNS, ATP1A2, ATP2A2, AZIN1, BAG3, BCAT1, C6orf62, CA1, CA2, CANX, CBS, CCNG2, CD52, CDKN1A, CEBPB, CHI3L1, CHIC2,
CHORDC1, CLEC2B, CLIC4, CPB1, CRABP1, CSRP1, DDIT3, DDIT4, DIPK1A, DNAJB1, DNAJB4, DUSP2, EFHD1, EFS, EIF5, ENPEP, FOLR1, FTH1, GABARAPL1, GABRP, GCLM, GDF15, GGH, GLUD1, GMFG,
GPR137B, GUSBP3, H2BC8, HERPUD1, HLA-DQA1, HLA-DQB1, HMOX1, HOXD1, HSP90AB1, HSPA1A, HSPA6, HSPA8, HSPH1, IER5, IFNGR1, IFRD1, IGKV1-5, IGKV4-1, IKZF1, ISOC1, ITM2A, KCNJ2, KCTD5, KIF14, KRT6B,
LRRC8B, MAN1A1, MAP7, MBNL2, ME1, MKNK2, MLLT11, MTA1, MTHFD2, NEAT1, NIBAN1, NID1, NID2, PCK2, PCSK1, PEG3, PIR, PMAIP1, POPDC3, PRKACB, PSAT1, RAD21, RB1CC1, RIOK3, S100A8,
SAT1, SCD, SEL1L3, SLC38A1, SLC75A1, SLC7A11, SQSTM1, SST, TDO2, TDP2, TFAP2A, TLR4, TOP1, TPD52, TSC22D3, UBE2G1, VEGFA, WARS1

Decreased expression (128):
- ALCAM (activated leukocyte cell adhesion molecule)
- FZD7 (frizzled class receptor 7)
- NPC2 (NPC intracellular cholesterol transporter 2)
- SELENBP1 (selenium binding protein 1)
- ZBTB18 (zinc finger and BTB domain containing 18)
- LXN (latexin)
- BAD (BCL2 associated agonist of cell death)
- PRR7 (proline rich 7, synaptic)
- TSPAN1 (tetraspanin 1)
- NFKBIA (NFKB inhibitor alpha)
- EFNB2 (ephrin B2)
- ZCCHC24 (zinc finger CCHC-type containing 24)
- MGLL (monoglyceride lipase)
- CTSH (cathepsin H)
- TMC5 (transmembrane channel like 5)
- GOLM1 (golgi membrane protein 1)
- SACS (sacsin molecular chaperone)
- PLBD1 (phospholipase B domain containing 1)
- SERPINE2 (serpin family E member 2)
- SLC3A1 (solute carrier family 3 member 1)
- IGFBP3 (insulin like growth factor binding protein 3)
- TTC3 (tetratricopeptide repeat domain 3)
- PAICS (phosphoribosylaminoimidazole carboxylase and phosphoribosylaminoimidazolesuccinocarboxamide synthase)
- CELF2 (CUGBP Elav-like family member 2)
- EIF5A (eukaryotic translation initiation factor 5A)
- BIRC3 (baculoviral IAP repeat containing 3)
- ARID5B (AT-rich interaction domain 5B)
- CRISP3 (cysteine rich secretory protein 3)
- CCL20 (C-C motif chemokine ligand 20)
- F13A1 (coagulation factor XIII A chain)
- PIK3R1 (phosphoinositide-3-kinase regulatory subunit 1)
- CAPG (capping actin protein, gelsolin like)
- H3-3B (H3.3 histone B)
- CAV1 (caveolin 1)
- DCT (dopachrome tautomerase)
- RRAGA (Ras related GTP binding A)
- ANXA3 (annexin A3)
- SCO2 (synthesis of cytochrome C oxidase 2)
- EDN1 (endothelin 1)
- CXCL12 (C-X-C motif chemokine ligand 12)
- NEDD9 (neural precursor cell expressed, developmentally down-regulated 9)
- SORD (sorbitol dehydrogenase)
- GALNT11 (polypeptide N-acetylgalactosaminyltransferase 11)
- FBLN1 (fibulin 1)
- PLAC8 (placenta associated 8)
- MOK (MOK protein kinase)
- GREM1 (gremlin 1, DAN family BMP antagonist)
- CPVL (carboxypeptidase vitellogenic like)
- DLC1 (DLC1 Rho GTPase activating protein)
- TUBB4B (tubulin beta 4B class IVb)
- PRDX2 (peroxiredoxin 2)
- RPS6KA1 (ribosomal protein S6 kinase A1)
- DKK1 (dickkopf Wnt signaling pathway inhibitor 1)
- H1-0 (H1.0 linker histone)
- COG2 (component of oligomeric golgi complex 2)
- TIPARP (TCDD inducible poly(ADP-ribose) polymerase)
- ASRGL1 (asparaginase and isoaspartyl peptidase 1)
- KANK2 (KN motif and ankyrin repeat domains 2)
- EHD1 (EH domain containing 1)
- REEP1 (receptor accessory protein 1)
- GMPR (guanosine monophosphate reductase)
- FUCA1 (alpha-L-fucosidase 1)
- TOMM34 (translocase of outer mitochondrial membrane 34)
- MLANA (melan-A)
- BCL2L1 (BCL2 like 1)
- LOXL1 (lysyl oxidase like 1)
- ACSF2 (acyl-CoA synthetase family member 2)
- GNG12 (G protein subunit gamma 12)
- ATP6V0E2 (ATPase H+ transporting V0 subunit e2)
- UGCG (UDP-glucose ceramide glucosyltransferase)
- GPX3 (glutathione peroxidase 3)
- TSPAN8 (tetraspanin 8)
- DEFB1 (defensin beta 1)
- FOSB (FosB proto-oncogene, AP-1 transcription factor subunit)
- ATP6V0E1 (ATPase H+ transporting V0 subunit e1)
- ID2 (inhibitor of DNA binding 2)
- CHN2 (chimerin 2)
- ATF5 (activating transcription factor 5)
- ERAP2 (endoplasmic reticulum aminopeptidase 2)
- TGM2 (transglutaminase 2)
- TACSTD2 (tumor associated calcium signal transducer 2)
- GALNT3 (polypeptide N-acetylgalactosaminyltransferase 3)
- CCL2 (C-C motif chemokine ligand 2)
- SLC25A1 (solute carrier family 25 member 1)
- CCND1 (cyclin D1)
- RAB25 (RAB25, member RAS oncogene family)
- IER3 (immediate early response 3)
- GAS6 (growth arrest specific 6)
- ID4 (inhibitor of DNA binding 4)
- FABP6 (fatty acid binding protein 6)
- RCAN1 (regulator of calcineurin 1)
- CHAC1 (ChaC glutathione specific gamma-glutamylcyclotransferase 1)
- LRRN3 (leucine rich repeat neuronal 3)
- KRT19 (keratin 19)
- EMP1 (epithelial membrane protein 1)
- WFDC2 (WAP four-disulfide core domain 2)
- SERPINF1 (serpin family F member 1)
- F2RL1 (F2R like trypsin receptor 1)
- IGFBP4 (insulin like growth factor binding protein 4)
- PDLIM2 (PDZ and LIM domain 2)
- PDZK1IP1 (PDZK1 interacting protein 1)
- CYFIP2 (cytoplasmic FMR1 interacting protein 2)
- TFAP2B (transcription factor AP-2 beta)
- MET (MET proto-oncogene, receptor tyrosine kinase)
- CA12 (carbonic anhydrase 12)
- EPN2 (epsin 2)
- PSMB9 (proteasome 20S subunit beta 9)
- GSTM3 (glutathione S-transferase mu 3)
- KLF6 (KLF transcription factor 6)
- CDA (cytidine deaminase)
- TMPRSS3 (transmembrane serine protease 3)
- KRT7 (keratin 7)
- PPIF (peptidylprolyl isomerase F)
- CLIC3 (CLIC family member 3)
- GPR183 (G protein-coupled receptor 183)
- APOB (apolipoprotein B)
- ICAM1 (intercellular adhesion molecule 1)
- COL14A1 (collagen type XIV alpha 1 chain)
- PMEL (premelanosome protein)
- FHL1 (four and a half LIM domains 1)
- IQGAP2 (IQ motif containing GTPase activating protein 2)
- SOX4 (SRY-box transcription factor 4)
- KLF4 (KLF transcription factor 4)
- CYTH1 (cytohesin 1)
- ADAMTS1 (ADAM metallopeptidase with thrombospondin type 1 motif 1)
- HPGD (15-hydroxyprostaglandin dehydrogenase)
- TNS1 (tensin 1)
- BANK1 (B cell scaffold protein with ankyrin repeats 1)

Gene set: BRD-K50234570_-666_HA1E_6.0_h_10.0_um
